Organism: Homo sapiens
Source: Enrichr library Sciplex Drug Perturbation Signatures 2025
Set type: genes differentially expressed after treatment with a drug or compound
Resource: https://jaspar.elixir.no/

Up-regulated or higher (497):
ARID4B, SFMBT2, AK1, TBC1D5, CLASP1, MLLT10, RFX2, CLEC16A, ZC3H14, KIF13B, UPF2, RCCD1, COQ4, PHACTR4, ARHGAP15, PAFAH1B2, FRYL, GDA, AKAP12, RIPOR3, RAB3GAP2, IKBKB, GTF2I, ELAVL1, ZNHIT6,
ESCO1, ELK4, OXNAD1, MARK2, UQCRC1, RRP1B, ASXL1, DPP8, KIAA0586, SDCCAG8, HSPA4, SLC25A33, MAK16, DMXL1, SPPL2A, MBNL1, CHST11, LTBP1, SMG7, USP45, STAT3, FLOT1, DYNC1I2, ZNF785, CCDC6,
CAMKMT, SLC25A23, PLEKHH2, CEBPZ, DNAJC5, BSDC1, FLNA, CRLS1, HM13, ATG4B, BMP2K, KPNA6, FHIT, DGLUCY, SIK3, USP54, DENND5A, ADGRB3, MAVS, LRRC4B, HNRNPR, POLA1, MACROD1, ABCA3, ELP4,
WDR33, HIBCH, FAF1, MFSD12, ZFAND6, CHD4, SORCS1, SPATA2L, XIAP, CMC4, IGF2BP1, IRAK2, LRCH3, WDR4, KMT2A, NFATC2IP, AKR1B10, DIP2A, PWWP2A, RNF38, GALNT5, LUC7L, SLC30A6, SEPTIN7, RPL14,
DNAAF9, TXNL4A, ADAMTS14, MGME1, SLCO2B1, XPO1, SLC25A17, VRK3, UBAP2, DOCK9, CAPZB, ZC3H7B, NAV1, ANTXR2, ARTN, RNASE3, CREBBP, AGO3, PDE4D, PPIP5K2, YLPM1, MPHOSPH9, ANK3, SRSF11, UGP2,
UPF3B, PNISR, MSI2, BRD4, HS2ST1, ATP11B, BAZ1B, DHX29, ANKLE2, SHQ1, IDE, FOSL1, MOV10, RERE, DMD, PPP1R12B, DTL, ZNF431, CNST, SUPT16H, SORT1, RPL35A, PEAK1, ADH5, MED24,
NUCB2, DNAH14, RGS20, ANKRD26, CYB5B, TXNRD1, DSCAM, SIPA1L3, TNRC6B, ARCN1, HNRNPLL, EIF4G3, ANKRD17, ZNF518B, TTC28, FCHSD2, STARD3, KAT7, AGAP1, GABRG3, BID, ATP2A3, FANCA, PEX6, STRIP2,
AIG1, ARHGAP18, GDPD1, CPPED1, ATXN2L, CAPN7, KCNK5, NFX1, PSMD2, ARHGAP35, PPP1CB, EHBP1, OTUD5, FYCO1, ORAI2, KPNA4, CCDC91, SETD5, DDX10, GDNF, ANP32A, UTP6, MAP3K4, ERC1, IQGAP1,
AK2, CCNC, NF1, SMIM44, NFATC2, WDR82, TMEM59, KIAA1328, MDN1, PTBP3, PRRC2B, ANKFY1, CDCP1, BLVRB, MYH10, ITGA5, BCR, ZCCHC7, ERCC3, NVL, MCPH1, KIAA1958, RASSF3, SUZ12, GPC5,
GRB2, UVRAG, ACTR2, GUSB, ACTN4, MAD1L1, RUNX1, TCF20, HPCAL1, DNM1, RBFOX2, NLK, DENND5B, ZNF638, STMP1, PIGL, MTHFD1, STRBP, NCOA6, SOS1, PPP2R2A, PDS5A, TNFAIP1, DLG1, UNK,
DNAJC11, NPR2, RPRD1A, KDM6A, ZYG11A, KCNQ5, TTF2, LIMS1, GLG1, TMEM245, SLC7A5, USP48, EPS15L1, WNT5B, UBE4B, DYM, ABL1, DCTN5, STAU2, PARD3, UROD, IRF2, SPAG9, OGDH, LTBP4,
BPTF, CNKSR3, PIP5K1B, LYN, FANCM, NUDT3, DYRK1A, RASA2, KNL1, AKAP1, NUMB, PDE8A, CR1L, ZFYVE28, ATG7, SYN1, MACF1, ATAD2B, SLC6A6, GOLM2, OSBPL3, GATAD2B, WDFY3, E2F3, RHOT1,
ZZZ3, FAM222B, MAP3K20, AP3B1, NUP43, RSBN1L, SIMC1, TCP11L1, UIMC1, PPP1R21, UFD1, CNNM2, ZDHHC14, IP6K1, CLSPN, BTBD7, ATF6, NUDC, EPAS1, TRIM27, ACACA, DCBLD2, RHOBTB3, TAF3, FLNC,
TLK1, CD2AP, RNF111, ECI1, CTPS2, KRT8, DENND1A, SERTAD2, NACA, CCNY, EIF3D, SNX9, MFGE8, KRT18, CCT3, THRB, ERO1B, KAT6B, TRAP1, NFIA, SLC5A3, RAB8B, KCTD13, PPM1H, WAC,
TMEM248, GDI2, STAU1, PRR11, POC1B, SNTA1, NKTR, CRADD, ASCC1, GCN1, TMEM170A, MORC3, EZH1, PACSIN2, GSE1, FARSA, CAV2, ZNF106, TCF12, CLIP2, CFDP1, DIAPH1, PPP2R5C, PLOD3, PIP4K2A,
PRKRIP1, ALG8, TRAPPC9, ZNF644, LATS1, THOC2, DNPEP, MPPE1, ZNF24, LIN28B, PHTF2, RO60, GRIPAP1, MARCHF7, UPF3A, SRPK2, JMJD1C, TSEN2, MAML2, RILPL1, PRRC2C, MRTFA, CCT2, RABGAP1L, ARL15,
RARS2, PTPN12, TMC6, THAP12, CPSF4, BCAS3, GRID1, PTK2, CELF1, TBL1XR1, TANGO2, CRK, FUBP1, FNDC3B, SAE1, ITSN2, ARHGEF2, ZDHHC18, OPA3, GAPDH, UBE2L3, PIEZO1, RICTOR, ARHGAP24, PI4KA,
PPP4R1, MRTFB, NES, ELMOD3, LIN52, FBXW7, RCOR1, TPX2, FAM171A1, LRIG1, TMEM214, CSNK2A2, PLOD1, MTFR1, GNGT1, PKM, DOCK11, FNBP1, CLOCK, LRBA, NSD2, SUMO2, GYPE, UBE4A, BIRC6,
INVS, WDR37, WWOX, PROC, CRTAC1, GNPAT, QRICH1, GHITM, PPP4R3A, ABCF1, RFX7, RPL3, MTMR1, SPIRE1, PIK3CA, CCDC88C, CUL5, KLHDC10, ADNP, WWP1, MGRN1, MELK, YWHAB, WWC2, PNN,
PPCDC, GATAD2A, PTRH2, DDX56, PPP1R9B, ATXN7L1, DIAPH3, MYO6, USP34, TRIP4, VWA8, KMT2C, HDAC4, KLHL22, ZFYVE9, NDUFAB1, ETFA, CTNNB1, OSBPL9, DCAF6, VPS53, SRRM1

Down-regulated or lower (499):
ABCC4, ABCE1, ACAP2, ACBD6, ACSM3, ACVR1, ADD3, ADGRV1, ADIPOR2, AFF1, AFTPH, AGFG1, AGO1, AGPAT3, ALG13, ANAPC5, ANKRD28, ANO10, ANP32B, ARB2A, ARHGAP21, ARHGAP6, ARHGEF11, ARID1A, ARID1B,
ARPC2, ASF1B, ASPH, ATF7IP2, ATG10, ATP2A2, ATP2B1, ATP5MC3, ATXN10, AVL9, BACH2, BCL2L1, BCL2L13, BCL7C, BCOR, BICRAL, BRAT1, BRCA1, BSG, BTAF1, BTBD1, BUB1, CA8, CAB39, CALR,
CARS1, CASC3, CBFA2T2, CCDC57, CCDC82, CCDC88A, CD46, CD81, CDC25C, CDC27, CDK19, CDK6, CDKAL1, CENPE, CEP152, CEP170, CERS6, CFAP251, CHCHD2, CHCHD3, CKAP5, CLIC1, CLNS1A, CLPTM1, CLSTN1,
CLTC, CMIP, CMTM4, COA1, COG5, COP1, COPB1, COTL1, COX5A, COX8A, CPED1, CS, CTDSPL, CTNNA1, CTSC, CUL3, CXXC5, CYFIP1, CYP20A1, DAPK1, DCAF10, DCAF13, DCAF7, DCHS2, DCP2,
DCTN4, DDOST, DDX39B, DENND4C, DHX9, DMGDH, DMXL2, DNAJB6, DRC8, ECD, ECPAS, EEA1, EEFSEC, EGFL7, EIF4B, EIF4G2, EIF5B, ELOF1, ELOVL6, EML4, ENO1, EPC1, EPHB6, EPRS1, ERP44,
ESRRB, EVL, EXOC1, EXOC4, EXT1, EYA3, FAM168B, FAM178B, FAM20B, FASTKD1, FER, FGF13, FNBP4, FTH1, FTL, GABPB1, GABRE, GALNT11, GANAB, GATD1, GBE1, GCLC, GCLM, GFPT1, GMPR,
GNAQ, GNB1, GOLGA2, GON4L, GPCPD1, GPHN, GRK3, GSTO1, GTF2H1, GTF3C3, H3-3B, HADHA, HAUS6, HBA1, HBE1, HBG1, HBG2, HCFC1, HERC1, HERC2, HERC4, HIP1, HMGCS1, HMMR, HNRNPA2B1,
HNRNPK, HNRNPU, HP1BP3, HSP90B1, HSPA8, HSPH1, IGF1R, IMMP2L, INTS7, IPO7, JUND, KANSL1, KAT2B, KDM2A, KDM3B, KDM4B, KHDRBS1, KIAA0319L, KIF20B, KIF2A, KIF4A, KMT2E, KMT5B, KNTC1, KSR1,
KTN1, LARP1, LARS2, LCLAT1, LDLR, LDLRAD3, LEPROT, LPGAT1, LRIF1, LTN1, MAN1A1, MAN2A1, MAP1B, MAPKAP1, MARCHF3, MARK3, MAST2, MAST4, MBD5, MCCC1, MDC1, MDK, MEF2C, MFSD11, MICAL3,
MMAB, MOB1B, MON2, MPC1, MRRF, MRTO4, MTCL2, MTIF2, MTPN, MTX2, MUSK, MVD, MYLIP, MYO19, MYO1D, N4BP2L2, NAP1L1, NAP1L4, NBAS, NCALD, NCAM2, NCAPD2, NCKAP1, NCOA2, NCOA4,
NEBL, NEK1, NIBAN1, NIPA1, NIPAL3, NLRP1, NR3C1, NR6A1, NRDC, NSMAF, NSMCE2, NUCKS1, NUDCD1, NUP153, NUP155, NUP205, NUP214, OGT, OLA1, OXR1, P4HA1, P4HB, PABPC1, PARN, PDE3B,
PDIA4, PDIA6, PFDN1, PHC3, PHF19, PHF21A, PIGK, PIGU, PIK3CB, PITX1, PKP4, PLCB1, PLEKHA5, POTEF, POU2F1, PPARD, PPFIA1, PPHLN1, PPIB, PPM1G, PPP1R8, PRC1, PRKAR1B, PRKAR2B, PRKCB,
PRKN, PSMB7, PSMD14, PTGES3, PTH2R, PUM2, PUS7, QKI, RAB10, RAB11FIP1, RAB27A, RAB6A, RABEP1, RAD51B, RALGAPA1, RANBP10, RANBP9, RAPGEF2, RARS1, RB1CC1, RCC1L, RCC2, RELN, RFWD3, RHAG,
RHBDD1, RHOA, RNF10, RNF138, RNF168, RNF24, ROCK1, RPL15, RPL18, RPL28, RPL37A, RPL7, RPN2, RPS12, RPS15, RPS18, RPS2, RPS5, RPS6KA3, RPS6KA5, RPS8, RPSA, RRP36, RSRC1, RTN3,
RUSF1, RYBP, SAMSN1, SARAF, SART1, SCAF11, SCAND3, SCD, SCN9A, SEC63, SEH1L, SELENOI, SERF2, SERPINA2, SETX, SGMS1, SH3BGRL3, SH3D19, SIK2, SKAP2, SKIC3, SLC16A1, SLC22A4, SLC25A1, SLC25A13,
SLC25A21, SLC25A37, SLC2A3, SLC38A10, SLC7A11, SLC7A6, SMAD5, SMARCAD1, SMARCC1, SMC4, SMCHD1, SMIM14, SMURF2, SND1, SNRNP40, SOAT2, SON, SP3, SPATA17, SPPL3, SPRED2, SPTBN2, SPTLC2, SQLE, SRP72,
SRPK1, SRSF7, ST3GAL2, ST3GAL3, ST6GAL1, STIL, STK24, STRN3, STXBP5, SUCO, TAC4, TAF1D, TAOK1, TAOK3, TARS2, TATDN3, TBC1D22A, TBCK, TBL1X, TCAIM, TCF7L2, TCP1, TFCP2, TGFB1, TGFBR3,
TGOLN2, TIMP1, TIPIN, TM9SF3, TMCC1, TMEM131, TMEM50B, TMEM63B, TMEM87B, TNFAIP8, TNRC18, TOM1L1, TOP2A, TOP2B, TOR1AIP2, TRIM28, TSC22D2, TSG101, TTC7B, TTLL10, TUT4, TXNIP, TYW1B, UAP1, UBA52,
UBAC1, UBE2D2, UBE2I, UBE3C, UBP1, UBR1, UBR4, UBR5, UBXN7, UGGT2, URB1, USP42, USP47, USP6NL, VAC14, VAPA, VCL, VIM, VMP1, VPS13B, VPS13D, VPS35, WEE1, WRN, WSB1,
XKR3, XPO5, XRCC4, XRCC5, XRN2, YTHDF3, ZBTB11, ZBTB20, ZBTB35, ZC3H12C, ZC3H3, ZEB2, ZFAND3, ZKSCAN1, ZMPSTE24, ZMYND8, ZNF146, ZNF292, ZNF451, ZNF586, ZNF789, ZNF83, ZRANB2, ZRANB3

Gene set: K562 UNC0379 10NM 24H
